# S100A4

Organism: Homo sapiens
Source: Harmonizome dataset CM4AI KOLF21J CRISPRi Gene Perturbation Atlas
Set type: gene perturbation
Association: gene-gene perturbation associations by differential expression of gene A following perturbation of gene B
Measurement: gene expression by RNA-seq

S100 calcium binding protein A4. The protein encoded by this gene is a member of the S100 family of proteins containing 2 EF-hand calcium-binding motifs. S100 proteins are localized in the cytoplasm and/or nucleus of a wide range of cells, and involved in the regulation of a number of cellular processes such as cell cycle progression and differentiation. S100 genes include at least 13 members which are located as a cluster on chromosome 1q21. This protein may function in motility, invasion, and tubulin polymerization. Chromosomal rearrangements and altered expression of this gene have been implicated in tumor metastasis. Multiple alternatively spliced variants, encoding the same protein, have been identified. [provided by RefSeq, Jul 2008] (NCBI Entrez Gene Database, 6275)

Increased expression (267):
CRYAB, NATD1, MUC19, ANKRD55, UTF1, MUSK, C6orf52, SLC5A5, CD70, TEX11, F13A1, SLITRK4, PKLR, RGS22, ZNF469, TNNI3K, NPNT, CYP3A7, ANGPTL7, DPPA5, DPYSL4, TRIM3, CCDC9B, AGA-DT, MESP1,
ZBTB7C, SCN2A, ZEB2, C1orf116, TMEM176A, TMPRSS11D, DCAF4L1, HMX2, CYP27B1, AP5S1, FAM167A, COL7A1, TSHB, MMS22L, ALK, C7orf25, SLC6A2, TIMD4, SLC6A3, SLC5A7, RTP3, MYL3, IFNAR1, ATP1A4, TAS2R1,
TGFB2, C11orf86, IFI6, TSFM, CXCL2, TRPV5, B3GALT2, LCN12, MCOLN3, CIITA, ZNF695, PNOC, KCNB1, SLC9C2, OR10A2, FRMD1, DCDC2, ZNF157, LRRC61, NPSR1, NPIPA8, GDNF, MEIKIN, CFAP144, SULT1B1,
PCDHGA9, GBP4, FKBPL, ZNF528, ADPRHL1, ALX3, TMEM126B, GIPR, APOBEC3H, CIROZ, TMPRSS4, GOLGA6L7, MRTFA, ARSL, ZC3H11C, DNAAF19, LOC107985101, SPMIP3, C1orf202, PEAK3, H2BC17, CBY2, CFAP100, CARMIL3, DNAAF8,
SPACA9, NEURL2, IGSF22, CCDC92, S1PR1, GRB7, CATSPER4, KCNG2, FAM43B, COX6B2, VIP, SLC35D3, ACOT1, IL12RB1, ACTL8, IAPP, REC114, SCIMP, PIRT, ASB9, VSIG1, ABO, PRDM6, TUBA4B, CNTN5,
WDR93, MYO18B, SLC10A1, PIWIL2, TBX6, CPED1, CCDC159, CAMK2B, ADAM8, C11orf16, SLC11A1, ALDH3B1, EMP1, RSPH10B, TTC9B, CRHR1, SYNPO, BCO1, SIAH3, KLF4, TIGD3, CCDC154, LRRC43, NIM1K, TCEA3,
SLC14A2, OPRK1, HSD17B2, EFCAB3, C6orf163, CRYBB2, CXCR6, CXCR2, COPS8, KLK7, ILDR2, RIBC1, RAPGEF3, KLHL10, TMEM253, HLA-G, SPATA16, SERPINB4, C4B, PLAC8L1, LMX1B, TTC29, ADRA2A, CDH22, ART4,
PRR35, ITGA11, ABCB1, ITGB7, IGSF6, LSMEM1, ANKRD53, TSLIG3B, ACSBG2, PRH2, ADGRD2, SLC38A8, CFH, C2CD2L, CHAD, NME5, R3HDML, RASGRF1, ARMCX6, TMEM88, NOXRED1, TPH1, PPEF1, PSTPIP1, CD80,
WNK4, LPA, ZNF774, GGN, ZBBX, DNAH6, EIF3CL, LY6G5C, RBKS, PRAP1, CD8B, DHRS2, ABCA10, STAP1, PCDHGA11, CSPG4, DCLRE1B, GPAT2, SMIM22, TMEM74B, FOXP2, NACAD, IER5L, ACSM4, PRSS55,
C5AR1, SHOX, ROM1, FAM161B, FGF9, FZD9, ZNF385A, FAM50A, CCP110, IPO11, GPN2, ZNF280C, NADSYN1, PARG, COPA, BLVRB, DYNLL2, JADE3, MYNN, KPNB1, LRRC4C, PLA2G3, LSM8, MED31, FBXL16,
TMEM185B, C2orf15, GOLT1B, SUPT6H, USP5, NID1, DPY19L4, EOGT, SMS, AHR, HSDL1, PERP, SYPL1, HBP1, ATP11C, CPSF6, HADHB

Decreased expression (152):
FEZF1 TMEM238 SPAG17 SETDB2 UGCG LSM11 UBOX5 SMC1B GPA33 FBXO8 LYNX1 ARHGEF26 ANKRD34B INA PLK3 VEGFC PFKFB1 ZNF829 PCDHB4 PPP1R37 MMP19 TMEM215 DNAH9 ANPEP SMTN
POLR1E ADGRF3 EML1 IL17RE FREM3 NT5C3A PHKA1 CLDN20 LMTK1 GTF2IRD2 NSMCE4A USP3 MIGA2 JHY H4C6 SMARCA5 SPMIP5 SH2D7 TNNI3 TMTC4 CD164 PPARGC1A CDH6 ENPP4 C19orf73
C1orf216 GNAI1 SPICP3 C19orf84 CDHR1 INSL6 MDK SHISA4 MAOB EFCAB10 AQP5 FNDC5 EPHA4 IGFBP7 NGF C11orf65 TBC1D23 RAD9B FBXL14 SEC14L5 ZNF304 ZNF605 PDCD5 HOOK2 P2RY11
SPDYE5 LIPI BAP1 KLF15 SEC22A RPN2 PTPMT1 CHCHD1 TUBA1B TMEM65 INSC RASL10B HERC3 SPRYD3 FLVCR2 RPP25 MRPL16 SNRK TMEM62 ZNF619 RANGRF ZNF112 DGKA FAM133A KANK4
ZNF256 PDE2A MICALL2 BOLA2B ZNF382 RBL1 STMP1 XNDC1N TSR1 FANCF RRAGA TBC1D8B MTHFD1L EDNRB COMMD1 ZKSCAN8 SNTG2 ST6GAL1 LARP1B EIPR1 HECTD1 ZNF8 METAP2 CEP170B MRPS12
MAPK13 FARP2 ADGRL1 SF1 SFSWAP MOAP1 GIGYF1 SYDE1 ING5 AMFR NRBP2 ADAMTS15 SPMIP8 SMPDL3A CIZ1 C3orf62 ACP5 AMY2B SOAT1 PLCD1 CACNB3 SYPL2 PDK2 CC2D1B SFXN5
EPHA7 PTGFRN
